# Bcl6 Oncoprotein Germinal Center GSE116963 1

Organism: Homo sapiens
Source: Enrichr library RNAseq Automatic GEO Signatures Human
Set type: genes differentially expressed between conditions of a GEO RNA-seq study

Up-regulated or higher (250):
AKT1S1, SOX6, ZNF202, MBD1, AREL1, IKBKB, RICTOR, AFG3L1P, UVRAG, ELK4, PHF11, NEUROD2, MDM4, GTF3C2, TUBA8, CHMP7, SRRM1, IKZF3, MEF2D, SAFB2, DHRSX, SACK1G, PRPF3, HLA-DMB, COG7,
RELL2, PSD4, MLX, IVNS1ABP, AUP1, ARHGEF7, DOP1A, SLC12A9, SLC4A2, TTC24, RUBCNL, ZBTB48, ASS1P12, POGLUT1, TYW5, MYSM1, OBSL1, ZBED6, DCUN1D2, AL513523.2, LDB1, ANKRD12, KLHL42, MSS51, FSCN1,
WASHC2C, UHRF2, SRSF4, AC073052.1, PRP4K, ATP2B1, OSGEP, DTX1, SLC2A5, SDHAP3, ANKRD49, AC013264.1, TBCK, ST14, ULK3, STK4, IQCB1, TXNDC16, SLC10A5, TAF2, MYBL1, AFG2B, FAM91A1, RP11-46A10.6, PIP4P1,
CHPF2, ENTR1, VPS13B, KRIT1, GDAP2, ZBTB40, NRIP2, PTK2B, PAN3, DRG2, NOP2, PNPLA1, SF3B1, RO60, SARNP, ANAPC2, POLG, ATP6V0A1, SERINC2, RALGPS2, NAGK, WHR1, PIH1D1, ZNG1B, TJAP1,
TPP2, STARD9, ANKLE2, SMC6, PSMD6, SELENOO, APC, MRPS16P3, CNPY3, ZNF507, AL513523.1, NCF1, RSPRY1, DNAJC16, RP11-20I23.1, LCOR, FBXO9, PPAN-P2RY11, NIPBL, FBXO38, THADA, CEPT1, EIF2AK3, RAD54L2, WNT2,
BOD1L1, SASH3, ZNF317, GOLGA2, SPHK2, CRLF1, HNRNPCP1, NACAD, PLEKHA3, ZZEF1, PGAM1P7, BRD4, RBM33, SPEN, RC3H1, P2RY11, FMNL3, ORC2, COPS5, PHF20L1, CTNND1, TSC1, BRWD1, COMMD10, EIF4EP1,
TMEM161B, ZMYM6, ZCCHC14, RBM44, SLC35G5, WDR55, ZNG1E, DCAF12, DUSP6, ABR, ANKHD1, RP11-1012A1.4, UAP1L1, ABCG5, PDE4D, RP11-795F19.5, DXO, KDM8, ABCC10, SREK1, RUBCN, OTULIN, DDHD2, COPB1, CTC-479C5.12,
SAMD12, MAP3K11, NEURL4, NFKBID, SYVN1, AVPR2, SKOR1, RP11-6B6.3, PHACTR2P1, GIT2, THSD1, CLN3, DPP8, ANKRD13C, PAG1, SPATA17, LZTS1, TMTC3, IREB2, PRPF39, RBM15, NCOA3, ERCC6L2, HUS1, ZNF827,
GOLGA4, TDH, NLRC3, ZDHHC8, ACSM2A, SLC30A7, RBM39, ABCF3, PM20D1, WASHC4, STK11IP, WASHC2A, MIDEAS, CPNE1, SMNDC1, KLHDC4, PRR14L, DGLUCY, VPS52, TUBGCP4, SH3TC1, CHORDC1, PBLD, FCHSD2, ARRB1,
GNB1L, NT5C2, MOB2, ARPP21, NCF1B, HCFC1, ATG16L1, FREY1, ANKRD44, RP4-800G7.3, ZNG1C, CYBB, GNG3, AMPD2, RP11-188C12.2, UBE2O, DDX23, GLS, EIF2B4, POGZ, TRBC2, ATPAF2, CDK11A, ATAD2B, PRPF38B

Down-regulated or lower (250):
ABHD14B, ABHD15, ABRAXAS1, AC005682.6, ACAD11, ACADVL, ACCS, ACSL3, ACY1, AGA, AGBL2, AGBL3, ALAS2, ALDH1A3, AMACR, ANKHD1-EIF4EBP3, AP000769.1, AP4M1, AP5B1, APOM, ARL6IP4, ARR3, ARSG, ASL, ASRGL1,
ATP6V1C2, ATP6V1E2, ATPAF1, BBS4, BCAR3, BLVRB, BNIP3P17, BOK, BRME1, BTAF1, BTG2, C16orf95, C17orf75, CAST, CBS, CCDC102B, CCDC15, CCDC25, CD22, CDCA3, CDPF1, CENPH, CENPI, CENPM, CEP55,
CEP72, CEP85L, CFAP73, CHEK2, CIMIP2B, CLIP1, CMC4, COL14A1, COQ8B, COX15, CPT2, CRYL1, CUL7, DCAF16, DENND6B, DHFRP1, DHRS11, DMAC2L, DNAJB5, DNPH1, DONSON, DPH5, ECI1, EEF2K, EFCAB8,
EIF2D, ELOVL2, ENHO, ENTPD5, EPS8, ERAP1, ERMP1, ERP29, ERV3-1, FAAP24, FAHD2A, FAHD2CP, FAM114A2, FAM218A, FAM27E3, FANCD2, FANCI, FANCL, FBF1, FBXL9P, FLII, FN1, FOXC1, FRMD3, FSD1L,
GABPB2, GALK1, GALNT12, GATD1, GK5, GOT1, GPAA1, GSTM1, HAUS4, HDDC3, HDHD2, HEATR4, HES6, HGH1, HINT2, HOMEZ, HS1BP3, HSD17B8, HTATIP2, HTATSF1P2, IGKJ5, IMMP2L, INCA1, ING2, IPO5P1,
ITGB4, JMJD7, KDM4D, KHK, KIF13B, KIF15, KYAT1, LINC03040, LRRC37A9P, LRRCC1, LRRIQ3, MAPDA, MC1R, MIMS2, MND1, MOSMO, MPND, MRM1, MRPS25, MTCH1, MXRA8, NAAA, NDRG3, NEB, NEK1,
NEMP2, NIPSNAP3A, NPL, NQO2, NUDT18, NUDT7, OARD1, OIP5, OLFML2A, PBX3, PCBD1, PCK2, PDE6B, PFN2, PHF7, PIGL, PIGN, PIR, PLGRKT, PLPP6, PNPLA4, POP5, PPCS, PRAMENP, PREPL,
PXMP2, QPCTL, RAB27A, RASA4CP, RDH5, RDM1, RECQL4, RFX2, RFXAP, RGS5, RHNO1, RINL, RLN1, RP1-152L7.5, RP11-109N23.6, RP11-111F5.5, RP11-15H20.8, RP11-163E9.2, RP11-23J9.6, RP11-27I1.4, RP11-43F13.1, RP4-740C4.5, RP4-777O23.3, RPL12P10, RPL7AP10,
RPP25L, RPUSD3, SCAPER, SHMT1, SLC16A14, SLC43A1, SNX29, SPAG8, SPATA24, SPC24, SPDYE3, SPMIP4, STK32C, STN1, SWSAP1, SYTL3, TAF15, TAP2, TARS2, TATDN3, TBC1D7, TEX22, TFB1M, THTPA, TICRR,
TMEM106A, TMEM143, TMEM218, TMEM35B, TRIM45, TRIM62, TRIOBP, TRMT2B, TSPYL4, TSTD1, TUBB8P1, USP51, WDR24, WDR54, XBP1, ZBED1, ZBTB26, ZBTB45, ZFP62, ZNF117, ZNF512, ZNF600, ZNF602P, ZNF672, ZRANB2

Study: GSE116963
